GENES_CORRELATED_WITH_PIK3CA_DEPENDENCY
Homo sapiens, MSigDB 2026.2.Hs, computational perturbation signatures

Genes correlated with the sensitivity to CRISPR knockdown of gene PIK3CA. The procedure to generate this gene set is as follows: we began by generating a CRISPR sensitivity vector using the negative relative cell viability readouts from the DepMap CRISPR screen (release 25Q3, Broad Institute) for gene PIK3CA. We aligned this dependency data with DepMap global mRNA expression data (CCLE mRNA, release 25Q3), retaining only the 1,106 cell lines present in both datasets. The overlapping samples were randomly partitioned into a Training Set (66%) and a Test Set (34%). Using an information-theoretic association metric, we quantified the association between the CRISPR dependency target and the mRNA expression of every gene in the training set. This process ranked genes based on how closely their expression aligned with the specific gene PIK3CA CRISPR dependency. Subsequently, we performed a gene set optimization procedure. Using varying numbers of the top-ranked genes we constructed candidate gene signatures. We then computed the association of their ssGSEA-derived enrichment scores against the CRISPR target, and identified the gene set size that maximized the association score in the training data. This procedure defined the final genetic perturbation-based gene set for gene PIK3CA. Finally, we validated the gene set against the target in the test set to ensure it exceeded a minimum association threshold (0.20).

Members (90):
- ANO1 (anoctamin 1)
- AQP3 (aquaporin 3 (Gill blood group))
- ARHGEF16 (Rho guanine nucleotide exchange factor 16)
- ASS1 (argininosuccinate synthase 1)
- ATP2C2 (ATPase secretory pathway Ca2+ transporting 2)
- BICDL2 (BICD family like cargo adaptor 2)
- C1orf210 (chromosome 1 open reading frame 210)
- CCDC120 (coiled-coil domain containing 120)
- CDC50B (cell division cycle 50 P4-ATPase accessory subunit B)
- CDS1 (CDP-diacylglycerol synthase 1)
- CLDN4 (claudin 4)
- CNKSR1 (connector enhancer of kinase suppressor of Ras 1)
- CORO2A (coronin 2A)
- CRABP2 (cellular retinoic acid binding protein 2)
- DAB2IP (DAB2 interacting protein)
- DOLPP1 (dolichyldiphosphatase 1)
- EDAR (ectodysplasin A receptor)
- EFNB1 (ephrin B1)
- EHF (ETS homologous factor)
- ELMO3 (engulfment and cell motility 3)
- ENTPD2 (ectonucleoside triphosphate diphosphohydrolase 2)
- EPB41L1 (erythrocyte membrane protein band 4.1 like 1)
- EPCAM (epithelial cell adhesion molecule)
- EPN3 (epsin 3)
- EPPK1 (epiplakin 1)
- ESRP2 (epithelial splicing regulatory protein 2)
- FA2H (fatty acid 2-hydroxylase)
- FERMT1 (FERM domain containing kindlin 1)
- FGFR2 (fibroblast growth factor receptor 2)
- FGFR3 (fibroblast growth factor receptor 3)
- FOXA1 (forkhead box A1)
- FUT2 (fucosyltransferase 2 (H blood group))
- FUT3 (fucosyltransferase 3 (Lewis blood group))
- GPX2 (glutathione peroxidase 2)
- GRAMD2A (GRAM domain containing 2A)
- GRB7 (growth factor receptor bound protein 7)
- GRHL2 (grainyhead like transcription factor 2)
- GRTP1 (growth hormone regulated TBC protein 1)
- HID1 (HID1 domain containing)
- HOOK1 (hook microtubule tethering protein 1)
- HSD11B2 (hydroxysteroid 11-beta dehydrogenase 2)
- IGSF9 (immunoglobulin superfamily member 9)
- IL20RA (interleukin 20 receptor subunit alpha)
- IRF6 (interferon regulatory factor 6)
- ITGB6 (integrin subunit beta 6)
- JUP (junction plakoglobin)
- KCNK1 (potassium two pore domain channel subfamily K member 1)
- KLF5 (KLF transcription factor 5)
- KRTCAP3 (keratinocyte associated protein 3)
- LAD1 (ladinin 1)
- MAL2 (mal, T cell differentiation protein 2)
- MAP7 (microtubule associated protein 7)
- MARVELD3 (MARVEL domain containing 3)
- MDFI (MyoD family inhibitor)
- MISP (mitotic spindle positioning)
- MTARC1 (mitochondrial amidoxime reducing component 1)
- MUC20 (mucin 20, cell surface associated)
- MUC4 (mucin 4, cell surface associated)
- NECTIN1 (nectin cell adhesion molecule 1)
- NOTCH3 (notch receptor 3)
- NPNT (nephronectin)
- NRARP (NOTCH regulated ankyrin repeat protein)
- PCSK9 (proprotein convertase subtilisin/kexin type 9)
- PLA2G4F (phospholipase A2 group IVF)
- PLXNB1 (plexin B1)
- PROM2 (prominin 2)
- PRR15 (proline rich 15)
- PRSS22 (serine protease 22)
- PRSS8 (serine protease 8)
- RAB25 (RAB25, member RAS oncogene family)
- RAPGEFL1 (Rap guanine nucleotide exchange factor like 1)
- RBBP8NL (RBBP8 N-terminal like)
- RNF223 (ring finger protein 223)
- S100A14 (S100 calcium binding protein A14)
- SACK1E (scaffolding CK1 anchoring protein E)
- SACK1F (scaffolding CK1 anchoring protein F)
- SERPINB5 (serpin family B member 5)
- SH3BGRL2 (SH3 domain binding glutamate rich protein like 2)
- SOWAHB (sosondowah ankyrin repeat domain family member B)
- SPACA4 (sperm acrosome associated 4)
- SPTSSB (serine palmitoyltransferase small subunit B)
- STON2 (stonin 2)
- SYT7 (synaptotagmin 7)
- SYT8 (synaptotagmin 8)
- TMC4 (transmembrane channel like 4)
- TMC7 (transmembrane channel like 7)
- TMEM45B (transmembrane protein 45B)
- TMPRSS4 (transmembrane serine protease 4)
- UNC5B (unc-5 netrin receptor B)
- ZNF750 (zinc finger protein 750)
